BRD-K53987533_-666_A375_6.0_h_10.0_um
Homo sapiens, Harmonizome dataset LINCS L1000 CMAP Signatures of Differentially Expressed Genes for Small Molecules

Set type: small molecule perturbation
Association: gene-small molecule associations by differential expression of gene following small molecule perturbation
Measurement: gene expression by L1000 assay

Increased expression (81):
- 1060P11.3
- ANKRD10 (ankyrin repeat domain 10)
- APOD (apolipoprotein D)
- ASNS (asparagine synthetase (glutamine-hydrolyzing))
- ATP6V0E2 (ATPase H+ transporting V0 subunit e2)
- BAG3 (BAG cochaperone 3)
- BCL6 (BCL6 transcription repressor)
- BLVRB (biliverdin reductase B)
- CA2 (carbonic anhydrase 2)
- CAPG (capping actin protein, gelsolin like)
- CDKN1A (cyclin dependent kinase inhibitor 1A)
- CHI3L1 (chitinase 3 like 1)
- CHN2 (chimerin 2)
- CST3 (cystatin C)
- CTH (cystathionine gamma-lyase)
- CTSB (cathepsin B)
- CYP1B1 (cytochrome P450 family 1 subfamily B member 1)
- DDIT3 (DNA damage inducible transcript 3)
- DHRS2 (dehydrogenase/reductase 2)
- DNAJB9 (DnaJ heat shock protein family (Hsp40) member B9)
- FHL2 (four and a half LIM domains 2)
- GARS1 (glycyl-tRNA synthetase 1)
- GDF15 (growth differentiation factor 15)
- GLRX (glutaredoxin)
- H1-0 (H1.0 linker histone)
- HBB (hemoglobin subunit beta)
- HERPUD1 (homocysteine inducible ER protein with ubiquitin like domain 1)
- HLA-DQA1 (major histocompatibility complex, class II, DQ alpha 1)
- HMOX1 (heme oxygenase 1)
- HOXC6 (homeobox C6)
- HSP90B1 (heat shock protein 90 beta family member 1)
- HSPA1A (heat shock protein family A (Hsp70) member 1A)
- HSPA5 (heat shock protein family A (Hsp70) member 5)
- HSPA6 (heat shock protein family A (Hsp70) member 6)
- HSPH1 (heat shock protein family H (Hsp110) member 1)
- IGHM (immunoglobulin heavy constant mu)
- IGKV4-1 (immunoglobulin kappa variable 4-1)
- IGL (immunoglobulin lambda locus)
- JCHAIN (joining chain of multimeric IgA and IgM)
- LY96 (lymphocyte antigen 96)
- MANF (mesencephalic astrocyte derived neurotrophic factor)
- MAOA (monoamine oxidase A)
- MICB (MHC class I polypeptide-related sequence B)
- MLPH (melanophilin)
- MT1F (metallothionein 1F)
- MUC5B (mucin 5B, oligomeric mucus/gel-forming)
- NEAT1 (nuclear paraspeckle assembly transcript 1)
- NOTCH2NLA (notch 2 N-terminal like A)
- NT5E (5'-nucleotidase ecto)
- NUPR1 (nuclear protein 1, transcriptional regulator)
- OPN3 (opsin 3)
- PAPSS2 (3'-phosphoadenosine 5'-phosphosulfate synthase 2)
- PCK2 (phosphoenolpyruvate carboxykinase 2, mitochondrial)
- PDE4DIP (phosphodiesterase 4D interacting protein)
- PDGFRL (platelet derived growth factor receptor like)
- PDIA4 (protein disulfide isomerase family A member 4)
- PDIA6 (protein disulfide isomerase family A member 6)
- PLAC8 (placenta associated 8)
- PSAP (prosaposin)
- PYCR1 (pyrroline-5-carboxylate reductase 1)
- RAD9A (RAD9 checkpoint clamp component A)
- RBM47 (RNA binding motif protein 47)
- RNASE4 (ribonuclease A family member 4)
- S100P (S100 calcium binding protein P)
- SAT1 (spermidine/spermine N1-acetyltransferase 1)
- SDF2L1 (stromal cell derived factor 2 like 1)
- SEL1L3 (SEL1L family member 3)
- SLC16A6 (solute carrier family 16 member 6)
- SLC2A10 (solute carrier family 2 member 10)
- SLC35B1 (solute carrier family 35 member B1)
- SLC38A2 (solute carrier family 38 member 2)
- SLC7A11 (solute carrier family 7 member 11)
- SLC7A8 (solute carrier family 7 member 8)
- SORD (sorbitol dehydrogenase)
- SPR (sepiapterin reductase)
- STC2 (stanniocalcin 2)
- TNFRSF10B (TNF receptor superfamily member 10b)
- TNFSF10 (TNF superfamily member 10)
- XBP1 (X-box binding protein 1)
- ZBTB18 (zinc finger and BTB domain containing 18)
- ZFP36L1 (ZFP36 like 1 zinc finger CCCH-type)

Decreased expression (47):
ADGRL2 AMIGO2 AOC3 AREG BEX1 CA9 CARD10 CAV2 CCND2 CCNF CD69 CDH2 CENPE CNN3 CSRP2 DDHD2 FLRT3 GBP1 GJA1 GPRC5B GPX3 GSTA1 IFI27 IGFBP7 KPNA2
MECOM MN1 PEG10 PFKFB3 PLCB3 RARRES2 ROBO1 SERPINB1 SIK1 SLC2A5 SNX7 SRSF2 STK39 SULF1 TF TFPI2 TIMP3 TOP2A TOX TRIM24 TSPAN8 XIST
